Organism: Homo sapiens
Source: Enrichr library LINCS L1000 Chem Pert
Set type: genes differentially expressed after treatment with a drug or compound
Resource: https://clue.io/

Up-regulated or higher (108):
FXR1, TRIM22, BCL6, PBXIP1, KLK5, CBLB, BRD8, C14orf132, LGALS8, TMT1A, IGFBP3, GOLGA8A, INSR, APPBP2, POLR1D, AKAP8L, P4HTM, PLPP3, CRYAB, IRS2, KDM3A, CSNK1D, RBM6, GADD45A, STAB1,
HMOX1, GSN, SPATA20, HLA-DMA, ENO2, HLA-DQA1, KLHL24, MTSS1, ANKRD36B, BNIP3L, HECA, IRS1, TPP1, PIK3R3, MERTK, SLC5A3, BHLHE41, PKD1P1, OFD1, TLE1, BTG2, ID4, CADM1, SEMA4C, NPIPA1,
FAM117A, DMPK, PEG10, CCDC93, RETREG2, CDC42EP3, ZSWIM8, XIST, CDKN1A, CSNK2A2, PIK3IP1, MAST4, WT1, E2F2, EMX2, TXNIP, ZNF586, HLA-DQB1, SRSF5, ZNF91, CDKN1B, SPSB3, CROCCP2, GLUL, VGLL4,
SAT1, LBH, KCNMA1, SOX4, GPNMB, GABARAPL1, SWAP70, NOP53, CCDC92, HSD17B11, SPOCK1, SLC6A8, ABCC5, FTH1, PILRB, PCMTD2, DNAJB2, ALDH1A1, GATA2, YPEL5, FOSL2, CDK5RAP3, FDXR, H2BC5, HEPH,
SPINK1, JMJD6, SESN1, FBN2, IER5, HBP1, MID1, GOLGA8B

Down-regulated or lower (135):
PSMG1, NCAPD3, SIGMAR1, POLD2, ODC1, FAH, RFC5, ACLY, SRD5A1, EFEMP1, NID2, HPRT1, LMO4, ETS2, MTHFD2, LAMP3, SPDEF, HAL, IFIT1, PSIP1, DESI1, RFC3, DEGS1, EBP, SLC19A2,
CAV1, GINS2, IFI44L, IARS1, CSE1L, CCNB2, CDC45, MPC2, NQO1, CENPU, RRM2, MCM3, TMED2, MYBL2, EIF5A, MCM4, PCLAF, UBE2C, POLE2, SRM, RUVBL1, FBXO21, PHGDH, PBK, CCNA2,
RANBP1, SLC7A5, PCK2, MAD2L1, COTL1, ETV1, GLDC, H4C3, CFD, INAVA, VRK1, PSAT1, FABP5, CRK, TSPAN8, PLA2G2A, TIPIN, DTL, PLAC8, AIMP2, MCM6, PIMREG, LSM5, AGA, ATAD2,
CDC20, WARS1, CIT, CDK1, TRIP13, HOMER2, IMPA2, LAPTM4B, UCHL1, CDC6, CKAP4, AZGP1, GALE, GINS1, MELK, ASNS, PTGDS, ME2, DSCC1, PDSS1, NAV3, ANPEP, TOX3, CHEK2, ZWINT,
LSM4, HMMR, ELOVL6, MOCOS, COQ2, PYCR1, MYCBP, CENPN, JPT1, DBI, SORD, ANXA6, TMPO, PPA2, STEAP1, EIF4EBP1, LIMCH1, CDC25A, UCHL3, GALNT7, NIBAN1, GARS1, MCM10, PRDX2, CDKN3,
PLK1, GGH, BIRC5, DHFR, PAICS, LMNB1, STC2, IL7R, TK1, PCCB

Gene set: LJP006 LNCAP 24H-A443654-0.37
